DDX39B
Homo sapiens, Harmonizome dataset LINCS L1000 CMAP CRISPR Knockout Consensus Signatures

DEAD (Asp-Glu-Ala-Asp) box polypeptide 39B. This gene encodes a member of the DEAD box family of RNA-dependent ATPases that mediate ATP hydrolysis during pre-mRNA splicing. The encoded protein is an essential splicing factor required for association of U2 small nuclear ribonucleoprotein with pre-mRNA, and it also plays an important role in mRNA export from the nucleus to the cytoplasm. This gene belongs to a cluster of genes localized in the vicinity of the genes encoding tumor necrosis factor alpha and tumor necrosis factor beta. These genes are all within the human major histocompatibility complex class III region. Mutations in this gene may be associated with rheumatoid arthritis. Alternative splicing results in multiple transcript variants. Related pseudogenes have been identified on both chromosomes 6 and 11. Read-through transcription also occurs between this gene and the upstream ATP6V1G2 (ATPase, H+ transporting, lysosomal 13kDa, V1 subunit G2) gene. [provided by RefSeq, Feb 2011] (NCBI Entrez Gene Database, 7919)

Link: https://ncbi.nlm.nih.gov/gene/7919
Set type: gene perturbation
Association: gene-gene associations by differential expression of gene A following perturbation of gene B
Measurement: gene expression by L1000 assay

Increased expression (249):
HSPB1, IFI27, TNFSF10, S100P, KRT14, GPRC5A, KRT17, ISG20, CCL20, FZD6, COG7, ATF3, XIC, BTG3, EMP1, FABP5, PRSS21, ID3, ANXA3, AREG, ANXA1, CXCL13, CSTA, KRT23, WFDC2,
ENPP2, CRABP2, MECOM, TSC22D1, TPM4, HSPD1, SLPI, SERPINA5, ARHGEF3, CLIC5, CEACAM1, GRAMD2B, TPBG, FXYD3, SCGB2A1, DEFB1, S100A2, KLK6, KRT5, RELB, DHRS3, CAV2, SELENOP, BIRC3, SYT1,
FIS1, MYO1C, CA2, ITGA6, MT1E, TNFAIP3, FGF13, KLF9, FABP4, IGFBP2, PDZD2, LMO2, MT1X, HSD11B2, DNAJB9, EDN3, SLC16A1, FOLR1, ELL2, ITM2C, AKAP12, ATP6V1H, TSPAN1, PLEKHF2, AGPS,
CCN2, MUC16, ZBED2, KLF6, TACSTD2, RGCC, ELF1, CASP7, NFKBIA, F2RL1, IFNGR1, GPM6B, MARCHF7, PHF11, NMD3, TRIM22, KLF7, MT2A, CFB, TGFBR2, IL6ST, HSPH1, CX3CL1, PLCB1, KRT6A,
ASAP2, SPRR1B, DLST, MAGEA3, CLDND1, PTGES, GCH1, DAZAP2, CDKN1A, DAXX, SPRED2, CLCA4, KRT7, ETHE1, CTTN, RCAN1, EREG, DRC9, PALLD, CRK, GATM, ANO1, KLK8, DMAC2L, B3GNT2,
DUSP11, SLC26A3, HIPK3, CCNG1, VWF, ZYX, SERPINB2, KRT13, COQ10B, UBE2B, STK17A, PEX2, IL1A, PLVAP, ZNF652, CD34, KLHL24, EXOC5, RHOB, REEP5, ALDH7A1, PMAIP1, GAB2, HSPE1, TANK,
MED6, SPRR1A, HIGD1A, CDC42, SLC12A2, AP1S1, RSL1D1, IL6, ELOVL2, LGALS3BP, ZNF277, MYO1B, SCNN1A, GABRP, REL, SNAPC1, OLFML2A, SINHCAF, SMYD2, MT1G, CXCR4, C1QA, THBS1, CYP4B1, MT1F,
GPC3, MNAT1, KIAA0040, SP100, STOM, TSPAN3, YIPF5, PIGP, PLAUR, TMOD3, SSR3, CXCL8, ADPRM, SOD2, ATP6V1C1, IFIT1, TRAM1, LEPROT, PTBP3, ZNF165, SELE, ISLR, NAB1, TSLIG2, MT1H,
PTP4A1, TMEM243, TRIM29, EGR1, CXCL2, MT1M, SPRR3, MAGEA12, TMT1A, ACTA2, TNFAIP8, PLIN3, RBMS1, MAP1LC3B, NAT1, HMGCS2, MT1HL1, RTP4, KRT81, CARD10, MAGED2, RBM7, C1S, SLC39A8, IFI44L,
ADH5, EIF2S3, ANXA2, BAX, CIAO2B, PNO1, LYRM2, EMX2, SEMA3A, MMP10, ADIRF, COX4I1, FYN, ACKR3, MSX1, TP53I3, PHACTR4, WAPL, EIF5, LYPD1, RMND1, STON1, USP16, GNA13

Decreased expression (249):
RPS4Y1, XPO7, ADO, TIMM22, HS2ST1, KCNN2, KDM5D, DEGS1, TMEM158, MAP7, CX3CR1, PCP4, HOPX, SPINK2, AKR7A2, FBP1, LGR5, LDOC1, ABCC4, MLPH, DPYSL3, BASP1, AKR1B1, DNAJA3, EIF1AY,
MYBL1, NOTCH2NLA, DDAH1, MTCL1, CHST2, BCHE, MICAL2, CD320, QPCT, H2AX, P4HB, PRUNE2, RAPSN, FLNC, PRKCA, LTBP2, USP32P2, KCNS3, IPO13, PLCB3, MAP3K5, CTBP2, SMYD3, AKR7A3, SLC3A1,
SKIC2, LMNB2, TMSB15A, NOTCH2, DDX3Y, COLEC12, PDZRN3, NVL, KCND3, SPON2, ALDH2, CHI3L1, KIF18B, DPM3, HMGB3, USP48, RTN3, FGR, PGRMC2, TM7SF2, RANGAP1, KIAA0930, RXRA, GGCT, MMP1,
SLC7A5, CROCCP2, NID2, PLAAT3, FASN, TPSAB1, MYO1F, PRKD1, P3H2, AGR2, DAPK1, FAM13A, ZBTB18, ARHGAP22, GBE1, BGN, GGA1, ACADVL, CSTF2T, GSTM3, SPOCK1, DCT, LONP1, FST, ZBTB20,
NADK, UCHL1, FADS1, PXN, DVL1, CLGN, YKT6, EML3, INTS1, APBA2, IGFBP1, PTPRD, MAN1C1, SLC6A8, ACO1, PBX3, DNMT3B, FHOD3, ARHGEF18, EFHD2, TXNIP, ARHGEF10, ATP6V0A1, PIEZO1, TTC38,
ABHD2, NEAT1, FOXM1, VIM, CDC7, CD300A, PLOD2, ABCA2, NANOG, FCGR3B, REG1A, MPHOSPH9, SFTPA2, LPCAT1, NUDT11, TGFBR3, ATP8A1, FARP1, ADGRG6, GAL, DCXR, SIDT2, KIF13B, PDZK1IP1, WWC3,
PLXNC1, ALOX5, TNKS, TTTY15, GSPT2, PMP22, CCDC92, PDGFRA, S100A8, SNCA, MLEC, LAT2, APPBP2, GALNT10, ENGASE, DPP4, APMAP, TECR, DNM1, KLK3, LSM5, AMH, PKD2, FOLH1B, RERE,
AP2S1, EPHX2, AKT1, DHCR24, ZMIZ1, FHIP2B, SLC47A1, METRN, CSGALNACT1, PRKAR2B, CDC25B, RPA1, ATP9B, GCN1, ZWINT, LY6E, HBD, MAN1A2, PLN, ARHGAP1, CBR4, SLC38A10, GTF3C1, SUCO, FAAP100,
RAB26, NSMF, BCAT2, PHACTR2, MFHAS1, TRIM37, KLK2, FGL2, PRP4K, PCCA, NPLOC4, GLA, CLEC7A, DDX11, ELOVL5, BRCA1, FEN1, MTMR9, LGR4, STUB1, CMTR1, NQO2, TAL1, APLP2, ARHGAP6,
PARP8, KHSRP, PPP3CA, IMPA2, DENND4B, NRGN, CCR1, CTSE, SLC1A1, EVI5, PF4, CTPS1, CTSK, WNT5B, ZNF329, TSLIG3A, TLN1, MDC1, VTCN1, PSMD2, PMEL, ZNF432, ASPN, CKAP4
